Organism: Homo sapiens
Source: Enrichr library RNAseq Automatic GEO Signatures Human
Set type: genes differentially expressed between conditions of a GEO RNA-seq study

Up-regulated or higher (249):
SLC15A3, DYRK4, SP140L, SCO2, PLAAT4, ATP10A, LGALS17A, STAT1, PLSCR2, RND3, PML, IRF1, STK33, BCL2L14, TAP2, CXCL11, ABHD16A, TRIM14, RP11-820K3.2, TAPBP, IL4I1, HERC6, IGF2BP3, B2M, EIF2AK2,
CMPK2, BOLL, RTP4, IFIT2, IFIT5, HELZ2, RIGI, PSMB10, PARP12, DYNLT1, MX2, SAMHD1, TRIM34, TIFA, RNF213, RNF122, TNFAIP2, IFI27, BST2, SEPTIN4, CARINH, IFITM1, OAS3, CDC7, TMEM140,
IFI44, PSMB9, UBD, TRIM25, JAK2, NLRC5, SLC25A28, LGMN, GTPBP1, GMPR, NAPA, ZNF267, DDO, FBXO6, VAMP5, IFIT3, TREX1, LRRTM2, SMTNL1, CLDN23, CX3CL1, DHX58, TLDC2, IL18BP, LAG3,
SCLT1, MOB3C, GJA4, APOBEC3A, CHMP5, APOL2, IRF2, OR2I1, GNB4, SP110, APOBEC3F, PNPT1, GLS, RNF19B, RIPK2, IFI35, IFI44L, SHFL, RP11-686D22.7, APOBEC3G, EPSTI1, SAMD9, IL15RA, OAS1, UBA7,
IL27, NMI, GBP4, CXCL9, RNF114, GBP3, BATF2, PSME1, RUFY4, DDX60L, MICB, CIITA, ACOD1, MLKL, AFF1, WARS1, IRF7, HERC5, PHF11, HLA-E, GBP7, NCR3, BMAL2, ETV7, RP11-1094M14.8,
TNFSF13B, CASP7, AC009950.1, EXOC3L4, IFNG, CTD-2521M24.13, USP18, LACTB, OAS2, GBP5, SNX6, IFIH1, AC093063.2, USP15, CYREN, LY6E, FYTTD1, ZDHHC4P1, SQOR, IDO1, CXCL10, IL31RA, CASP10, USP41P, RBCK1,
GSTK1, BATF3, NUDCD1, IRF9, XAF1, PSMA2, AP5B1, ZBP1, SNTB2, TRIM21, IGHEP2, CMTR1, HAPLN3, N4BP1, MMAA, RP11-383F6.1, OASL, APOL6, IFI16, UBE2L6, PLSCR1, SIGLEC1, TAP1, GCH1, IFI6,
CCL7, LIFR, IRF8, RP11-500M8.7, SP100, TDRD7, RELA, ELMO2, SECTM1, NBN, RPL37P6, TYMP, SERPING1, HLA-F, PI4K2B, OPTN, NDUFA9, LGALS9, IL15, ISG15, RHEBL1, OGFR, PSMB8, APOL4, ANKFY1,
SLFN11, IGFLR1, UNC93B1, MOV10, CD274, DTX3L, CR1L, RSAD2, XRN1, IL2, LAP3, CALHM6, GBP2, STAT2, TRIM22, APOL1, AC002310.11, DDX60, CD38, LITAF, GBP1, IFIT1, PSME2, NT5C3A, ZC3HAV1,
APOL3, PTGES3P1, TRIM38, ADAR, PARP9, RHBDF2, MX1, GSDMD, GBP1P1, PARP14, IFNB1, PARP10, CCL8, NOD1, SAT1, CIMAP1B, SAMD9L, CASP1, CTSS, TRIM5, PPM1K, NUB1, HSH2D, TRAFD1

Down-regulated or lower (250):
ABCA13, ABCA7, ABCC5, ABHD17C, AC068279.3, ADAMTS15, ADAMTS5, ADGRA3, ADGRE3, ADGRF1, AHNAK2, AK7, AL365273.1, ALKBH4, ANKH, ANKRD13B, ANLN, AOX1, APBB1IP, APLNR, ARHGDIB, ATL1, ATPSCKMT, AURKA, BARX2,
BCAS1, BMERB1, BPNT1, BRAT1, BRI3BP, C15orf62, C1orf162, C21orf140, C3orf80, C8B, CARD9, CCDC106, CCDC136, CCL24, CCNF, CD101, CD52, CENPV, CEP128, CEP68, CERK, CIT, CLEC5A, CNR1, COTL1,
CPNE4, CPSF1, CSDC2, CSF1R, CSGALNACT1, CTB-50L17.10, CTD-3199J23.6, CXCR2, CXXC4, CYB5R1, DBN1, DNAAF11, DNAH2, DPEP2, DYNC2H1, EEIG2, EFNA4, EFNA5, ELAPOR1, EPB41L1, EPHB4, EPHB6, ERBB4, ETV4, EXO1,
FABP4, FABP5, FABP5P7, FAM171A2, FANK1, FBP1, FGFR3, FGFRL1, FIGN, FITM2, FLRT2, FN3KRP, FNDC10, FUZ, GASK1B, GDF11, GLCE, GPAM, GPATCH11, GPR34, GPR75-ASB3, GPRASP2, GTF3C2, HACD3, HIP1R,
HLTF, HOMER3, HRH2, IFT27, IFT46, IGLV3-12, INKA2, IQGAP3, ITGAM, ITGB4, JAML, JPT2, KATNB1, KIF3C, LDB1, LGSN, LONRF2, LOXL4, LRFN4, LRRC55, MCEMP1, MCF2L, MCOLN1, MEN1, MERTK,
MEX3A, MEX3B, MEX3D, MGAM, MIS18A, MRC1, MRI1, MRPS34, MS4A10, MSH2, MTCL2, MTERF4, MYH10, MYO7A, NCF2, NEIL1, NPIPA2, NPTXR, NT5DC2, NUDT13, NYNRIN, OGG1, OPN3, OSGEPL1, OXCT2,
P3H4, PACS2, PC, PCMTD2, PCOLCE2, PCYOX1L, PDE7B, PDK2, PDLIM1P4, PELI3, PITPNM3, PLA2G15, PLAC8L1, PLCB2, PLCD3, PLPP2, PLPPR2, PLXDC2, PNPLA6, PPBP, PRAM1, PROM2, PRR12, PTDSS2, PTPN13,
PTPRU, PYCR1, QTGAL, RAB40B, RABL2A, RAP2B, RASSF6, RASSF9, REEP6, RERG, RFLNB, RITA1, RNF44, RP11-974F13.5, RTL10, SAMD1, SAMM50, SDC2, SEMA6C, SERPINE2, SH2B1, SH3BGRL2, SHE, SIGLEC10, SIGLEC7,
SIRPB1, SIRPB2, SKI, SLC11A1, SLC16A10, SLC25A10, SLC43A1, SLC46A1, SLCO2B1, SORL1, SOX4, SPON2, SPTBN2, ST3GAL6, STAC, SYBU, SYT8, SYTL5, TBC1D8, TCF3, TENM2, TM6SF1, TMEM198B, TMEM245, TMEM44,
TNNI2, TP73, TPBGL, TRIM2, TSEN54, TSHZ1, TST, TTLL12, TTYH3, TWF2, TYMS, UBAC1, UBL4A, UNG, VASH1, VCAN, VPS26B, VSIG4, WDR88, ZFP69B, ZFTA, ZNF214, ZNF503, ZNF589, ZWINT

Gene set: Antiviral Ifn-Α H3N2 Explants GSE135069 1
Study: GSE135069
